# CRCGN015_HEPG2_48H:I16

Organism: Homo sapiens
Source: Harmonizome dataset Carcinogenome Chemical Perturbation Carcinogenicity Signatures
Set type: small molecule perturbation
Association: gene-small molecule perturbation associations by differential expression of gene following small molecule perturbation
Measurement: gene expression by L1000 assay

hc yellow 4 99.8 um perturbation at 48 h in HEPG2 (Carcinogenome)

Increased expression (10):
- BACE2 (beta-secretase 2)
- TRIB1 (tribbles pseudokinase 1)
- HMGA2 (high mobility group AT-hook 2)
- EAPP (E2F associated phosphoprotein)
- DNMT3A (DNA methyltransferase 3 alpha)
- MAPKAPK2 (MAPK activated protein kinase 2)
- VPS72 (vacuolar protein sorting 72 homolog)
- NLRP4 (NLR family pyrin domain containing 4)
- CST1 (cystatin SN)
- DUSP6 (dual specificity phosphatase 6)

Decreased expression (11):
THAP11 MAPKAPK5 TM9SF3 PDLIM1 UFM1 BNIP3 TXNRD1 ALDH1A1 TRIB3 GFOD1 SLC25A38
